Gene set: Pair-Feeding Lcmv Cl13 Infected GSE123684 2
Species: Mus musculus
Database: Enrichr library RNAseq Automatic GEO Signatures Mouse
Study: GSE123684
Set type: genes differentially expressed between conditions of a GEO RNA-seq study

Up-regulated or higher (250):
Rab11fip4, Insig2, AIM1, Grn, Gm14410, Tdo2, Mlxip, Cyp2c39, Arl4d, Herpud1, Dlst, Ahcy, Tmem98, Fkbp5, Nucks1, Tns1, Slc19a1, Ctcfl, Trp53bp2, Mcrip2, Angptl4, Foxa3, Alas1, Arhgef26, Bmp1,
Sult1a1, Itga7, Vcam1, Dnaja3, Gin1, Slco1a4, Ranbp10, Gk, Tor1a, Gcnt4, Rnf144b, Pfkfb2, Errfi1, Gstt3, Atp6v1h, Mfsd2a, Gde1, Sfxn1, Map3k5, Tram2, Il6ra, Hsp90aa1, Mylip, Sult2a1, Slc25a12,
Dcun1d3, Crot, Asic5, Plin4, Tbl1xr1, Chpt1, Fabp4, Tedc2, Gjc3, Hsph1, Lpin1, Cyp3a25, Tmem120a, Cth, Slc10a6, Adamtsl2, Dclre1b, Lgals4, Ppip5k2, Mat1a, Tat, Etnppl, Foxo1, Hmgcs2, Slain2,
Man2a1, Slc27a2, Tsc22d1, Cyp4a14, Wbp1l, Tmc7, Rrs1, Acot2, Rusc2, Slc37a4, Ephb2, Il1rn, Fam234b, Tsc22d3, Fmo5, Plin5, Cdip1, Rad54l2, Dsg1c, Coa6, Gm15280, Baiap2, Cebpd, Zfp956, Nrbp2,
Fbxo31, Serinc3, Zbtb16, Acadm, Phc1, Aldh1a3, Ctsl, Actr6, Kcnn2, Rhbdd2, Cyp3a13, Abcd4, Chst15, Gata6, Gldc, Pex11a, Sorbs3, Hrg, Clec14a, Cep85, Gfra1, Rhot2, Trem2, 1810010H24Rik, Agpat3,
Lyve1, 1810055G02Rik, Ncoa4, Sdc4, Mtmr4, Etfdh, Sec24d, Sh3pxd2b, Hadhb, Pnpla2, St3gal5, Dusp14, Sec22c, Hsd17b13, Hykk, Pole4, Acad11, Ccnd3, Rpap3, Rbp4, Nlrp12, Cyp39a1, Tango2, Acadl, Fh1,
Ppp1r1b, Chchd2l2, Hsd17b10, Glrx, Map1lc3a, Net1, Atl2, Gsta2, Slc25a20, Mrpl34, Mafb, Por, Gpat3, Tmem100, Agt, Eif4ebp3, Ap4b1, Adora1, Sec16b, Hsd17b4, Cpt1a, Ctif, Galnt15, Psmd9, Tsku,
Odc1, Crat, AA986860, Slc45a3, Elmod3, Slc25a13, Cox15, Ahcyl, Gm12693, Cox6c2, Cep152, Cpt2, Ell2, Atp10d, Rps12-ps4, Marveld3, Cyp4a10, Chd9, Trp53inp2, Cd36, Scarb1, Rtf2, Cyp3a59, Hif3a, Prrc1, Samd1,
Nnmt, Arg1, Klhdc8a, Aco2, Gm20708, Creb3l3, Ttpa, Etfbkmt, Rhobtb1, Gm9797, Pptc7, Asl, Cadm1, Il1r1, Spryd3, Tlcd4, Rnf217, Gpt2, Fpgs, Acer2, Ei24, Sec23a, Slc22a5, Slc16a5, RP24-560O24.2,
Mphosph8, Smim13, Gm13328, Ppargc1a, Sun2, Hsdl2, Ces1b, Tent5c, Ddit4, Baiap2l1, Tmed5, Cebpb, Ivns1abp, Cyp4a31, Fgf1, Oplah, Gm10053, Pck1, Bnip3, Ttc39a, Arl4a, Ccn2, Cpox, Tmem41a

Down-regulated or lower (250):
Pxdc1, Gbp3, Chrna4, Ifi44, Prok1, Ly6e, Eef2k, Flcn, Gjb2, Aacs, Mug2, Cldn2, H2-Q6, Gm6652, Zbtb9, Atp6-ps, Dusp6, Scd2, Tgm2, Lsr, Cyp4f14, Pcdh12, Pmvk, Socs2, Phlda1,
Stard4, Dbi, Fasn, Folr2, Mup-ps13, BC021614, Nit2, Eepd1, Acly, Ilf3, Srebf1, Inmt, Myo10, Slc22a30, Gas6, Fbxo6, Shfl, Zfp704, Sult1c2, Sort1, Ar, Fnip2, Ifi27, Hectd2, Akr1c6,
Pkhd1, Prlr, Bst2, Gbp2b, Htra4, Pnpla7, Cyp2c23, Abca3, Nr1d1, Pde4b, Slc16a11, Thrsp, Acsm5, Gm17132, Cyp26a1, A1bg, Rhou, Tlcd1, Sel1l3, Hyi, Slco1a1, Gadd45a, Mcm6, D130043K22Rik, Ly6a,
Cadm3, RP23-41B18.5, Pklr, Enpep, Mki67, Slc66a2, Elovl6, Tmem144, Insig1, Erlin1, Angptl8, Gabbr2, Cyp3a41a, Acss2, Ckap2l, Oas2, Irf1, Cldn5, Dixdc1, Nudt7, Cxcl9, Rnf125, Scnn1a, Cyb5r3, Plk2,
Ttc39b, Cmah, Mindy2, Tbcel, Cib3, Rgn, Farp1, Frrs1, Rnf145, Bdh2, Gstm2, H2-Q7, 2900026A02Rik, Pcsk9, Nqo2, Tgm1, Ccn1, Slc25a44, Acacb, Hsd17b2, Lss, Ifi27l2a, Mug3-ps, Slc23a1, Cnmd,
Gckr, BC023105, Ces3a, Acaca, Lacc1, Psme1, St6gal1, Gstm6, Pola1, Tiam2, Pdzk1ip1, Abca8a, Pkmyt1, Pgd, Gbp7, Fcna, Slc44a1, AI661453, Rps12-ps9, Gvin1, Irf6, Anks4b, Sc5d, Acat2, Oas3,
Lifr, Themis2, Adra1b, Ugt1a5, Nfe2, Adgrf1, Sp100, Rgs3, Gbp4, Cyp2c70, Irf7, Gramd2b, Gbp10, Cyp3a44, Albfm1, Adipor2, H2-K2, Ambra1, Ccnb1, Ccnd1, Mid1ip1, Gvin3, Stk38l, Aldh3b3, Ackr4,
Gstm4, Oas1a, Cyb5b, Lbh, Ccnd2, Serpina4-ps1, Hs3st3b1, Per3, Tuba1b, Gpr146, Slc25a1, Dnase1l3, Acsl3, Efna3, Blnk, Pgap1, Paox, Mlxipl, Aqp8, Rnf186, Ugt2b37, Uba7, Abca8b, Fabp1, Serpina12,
Hgfac, Kcp, Tbc1d30, Gas2l3, Ccnb2, Hsd3b5, Vegfa, Fdps, H2-Q5, Tiam1, Acsl5, Pltp, Rnf103, Rab20, Erbb4, Psmb8, Mettl27, Casp3, Nrep, Sucnr1, Ifit2, Scd1, Zbp1, Camk1d, Csf1,
Cnp, Oga, Bhlhe40, Rassf6, Mtrnr2l7, Haao, Cpeb1, Zhx2, Gm14735, Zc3h8, Fabp5, Hmgcr, Sigmar1, Ghr, Svil, Olfml1, Ces3b, Afm, Rarres1, Dbp, Rdh11, Prss8, Mmp15, Rps23rg1, Keg1
